Organism: Mus musculus (genes given as human orthologs)
Source: ChEA3 benchmark signatures
Content: genes that go up after a single transcription factor is knocked out, knocked down or overexpressed (GEO study)

Genes (203):
ABCB5, ABCC2, ACACA, ACBD7, ACLY, ACMSD, ACRV1, ACSM2A, ACSS2, ACTA1, ACTG2, ADAM32, ADAM3A, ADAM5, ADAM7, ADGRF4, AKAP3, AKAP4, ALDOB, ALLC, ANXA13, ARHGAP20, ASB17, ATP10B, ATP8B3,
BEND6, C6, CABS1, CABYR, CBY2, CCDC152, CCDC54, CCL17, CCL24, CCN3, CD79A, CDKN3, CDRT4, CES5A, CHST4, CLDN8, CLGN, CLTRN, CNN1, CR2, CRISP1, CRISP2, CST8, CUBN, CWH43,
CXCR6, CYP17A1, CYP1A2, DDI1, DEFB1, DEFB4A, DKKL1, DMRT2, DNAJB13, DNAJC5B, DNAJC5G, DNASE1, ELOVL3, ELOVL6, EPPIN, FABP9, FGF13, FOLH1, G6PC1, GABRQ, GAPDHS, GAPT, GARIN1A, GARIN2, GARIN5B,
GBP5, GK2, GLB1L3, GLYAT, GPRIN3, GSG1, GYS2, HAO2, HEPHL1, HGD, HMGB4, HR, IFI44, IFIT3, IQCF3, JCHAIN, KCNK3, KLK1, LCN12, LDHC, LECT2, LELP1, LRRC19, LY6D, MAEL,
MAL2, MARCHF10, ME1, MEIG1, MEP1A, MEST, MIOX, MMP9, MOGAT2, MTARC1, NKD1, NPY, NSDHL, NT5C1B, OAZ3, ODAM, ODF1, ORM1, OXTR, PABPC1, PAH, PAMR1, PAQR9, PATE2, PCP4,
PEG10, PGK2, PHF7, PILRA, PLA2G2D, PLAAT5, PMEPA1, PMIS2, PRM1, PRR30, PRSS55, PRSS58, PSCA, PTGER3, PTGFR, PTGS2, RGS13, RNASE12, RNASE9, RPL39L, SASH3, SCG3, SCGB1A1, SERPINE1, SFRP4,
SLC12A3, SLC13A1, SLC15A5, SLC22A8, SLC25A19, SLC27A2, SLC2A5, SLC34A1, SLC5A12, SLC6A19, SLC7A13, SMCP, SMPX, SORL1, SPAM1, SPATA19, SPATA3, SPATA4, SPEM1, SPINK8, SPINT3, SPRR1A, SPTSSB, SPZ1, SSTR4,
STARD6, SYCP3, TACSTD2, TDO2, TIMD4, TLCD2, TMCO2, TMEM255A, TMSB15A, TNP1, TNP2, TRAT1, TRGV2, TSLP, TTR, TUBA1A, TXNDC2, UBQLNL, UGT3A1, UGT3A2, UNC119, UPK1A, VNN1, WDR19, WFDC13,
WFDC9, XKRX, ZWILCH

Experiment: MYC OE MOUSE GSE55272 CREEDSID GENE 1827 UP
